Organism: Homo sapiens
Source: Enrichr library RNAseq Automatic GEO Signatures Human
Set type: genes differentially expressed between conditions of a GEO RNA-seq study

Up-regulated or higher (250):
RP3-449O17.1, FLACC1, ST3GAL1P1, POU6F2, GARIN1A, RSKR, PRR34, UNC5C, TEX29, CHRNG, ZNF664, MFSD2B, HLA-DOB, TMED6, NEUROD1, MESD, CCL2, ARV1, TFPI2, BBS1, TMC5, MTHFD2L, RP1-315G1.1, CDK6, RP11-133N21.7,
CYP8B1, SLC25A53, VIL1, GJB7, STAG3L2, C17orf58, SKA2, CYP2R1, FRMD4A, PMCH, C10orf95, TSPAN8, KLHL31, ZNF580, ATE1OSP, CTAGE7P, DYNLT2, LENEP, RP11-250H24.2, IL12A, MUC21, NSUN5P2, MYH3, BP-21264C1.1, RP11-251G23.2,
RP11-730A19.5, FAM186B, ANKFN1, CFAP70, RP4-583P15.15, LINC00431, UQCC5, PLCG2, ISG15, CLEC18A, RP11-147I3.1, LETM1, FBXO16, RP11-365F18.1, P2RX6P, CTD-2510F5.6, RP11-504P24.3, MISFA, RP11-583F2.6, STAC3, ZNF267, H4C3, KCNRG, XPNPEP3, RP3-406C18.1,
RP11-29H23.7, TCF24, CFAP161, VN1R81P, C22orf15, AC012512.1, LAMA4, TSACC, ETFRF1, WNK4, RP11-526D8.7, AC004556.1, CD101, TMSB4XP4, STAG3L3, FSD2, ZNF547, GJB4, RP11-392E22.9, HOXC5, TNFSF15, TSTD3P, ZNF169, ZNF721, CTC-487M23.8,
RP11-624J6.2, APOM, IFNA20P, SPRYD4, CTD-2547E10.6, PRR25, TNNT2, SMG1P7, CCDC167, CLEC18C, CTC-435M10.3, NOPCHAP1, RP11-241F15.1, HTR3A, SLC6A14, TCF21, ZDHHC16, ACTG1P17, MTND1P23, DNAAF10, ITPRID1, PSMG4, OLR1, TERB2, BX004987.1,
SPOCK2, SRP54-AS1, NIM1K, RP11-216L13.21, QRICH2, NDUFAF8, ZNF121, PACRG, POU2AF1, RP11-227D13.2, CACNB2, EMC6, FOXL2NB, RP11-325O24.5, ZNF789, ESR2, SELENOP, MMP7, KLRC2, BAAT, RP11-849H4.2, CITED4, ZBED11, MRPL40P1, LIMD2,
PLEKHB1, RP11-331G2.6, ID3, CTD-3074O7.11, SYP, RP11-295P9.13, FBXO47, FBXW10, GPR87, GON7, ZNF141, SLC6A13, ARMCX7P, RP3-486I3.4, SCG5, GATD1, ANKRD30BL, CLEC18B, NUPR2, TUBG1P, RP1-228P16.1, NUCLEOLINP1, STK40, ANKRD18B, ANKRD19P,
SNX18P12, AVIL, TRGC1, ERVMER34-1, CT45A9, RP1-85D24.1, RSPH9, FAM47E, MCRIP1, FMC1, VEPH1, RP11-467J12.4, CLIP3, RP11-666O2.4, UQCR10, CLSTN2, TPTEP1, NEK10, AADACP1, HOXB6, RP1-102E24.1, RP11-497H16.5, RP1-34L19.1, RP11-566K11.2, RP11-495P10.10,
AL354828.1, RCL1, ZNF227, TRIM61, RP11-145E5.5, RP11-403F21.4, CT83, CTD-2369P2.12, KCNJ14, IPCEF1, ANO2, TCTA, FGFBP3, NLRC4, ADH1B, FBXO4, GNG11, LIN7A, INSL4, SYNE4, RIDA, RP11-606M12.1, FBXW10B, TSPOAP1, ZNF599,
CTA-313A17.2, ZNF587B, IGSF10, STAG3L1, DMAC1, POLR2L, GJA4, CHN2, HIGD1B, RANBP3L, CREM, TM4SF19-DYNLT2B, SLC22A1, KB-226F1.4, FDPSP7, PILRA, OR7E126P, CTC-559E9.6, MFAP5, C4orf36, H2AC14, NCKAP5, IL12RB2, IHO1, KRT20

Down-regulated or lower (250):
ABCB6, AC006978.6, AC013461.1, AC090094.1, AC093724.2, AC096949.1, AC112497.1, ADAMTS14, ADAMTSL4, ADD3, ADGRA2, ADGRB2, ADGRG5, AHNAK2, AKR1C1, AL034550.1, ALG1L6P, ANPEP, APLP1, AQP1, ARAP3, ARFGEF3, ARHGAP30, ARHGEF25, ARHGEF4,
ARHGEF40, ARSG, ARSI, ARSJ, ASPHD2, ATXN10, ATXN7L3B, AURKAP1, B3GNT9, BAIAP3, BIVM-ERCC5, BMF, BRSK2, C1QL3, C2CD4C, C3orf18, CA12, CA5B, CACNA1G, CACNA1H, CACNG6, CAMP, CAPN5, CARMIL3, CASTOR1,
CBX3P2, CCDC136, CCN2, CCNA1, CCNG2, CD79B, CD93, CEBPE, CHRM4, CHRNA4, CHST15, CIMAP2, CKAP2L, CKAP4, CLDN12, COL5A3, COL6A1, CREB3L1, CRMP1, CTD-2574D22.6, CTD-3138B18.4, CYP26B1, DBH, DES, DGKQ,
DHFRP1, DIPK1B, DIRAS1, DLX4, DMBX1, DMTN, DNAJC19P5, DOK6, DPEP1, DPYSL4, EDA, EGFL7, EGR1, EGR2, EPHB3, ETNK2, EXT1, FAM20C, FAM47E-STBD1, FBXL17, FCGR1A, FGF12, FGFR4, FN1, FOS,
FOSB, GALNT18, GCGR, GIMAP2, GOLGA8O, GPR20, GPRC5C, GPRIN2, GPSM1, HES1, HES2, HIP1, HIPK3, HNRNPLL, HR, HYOU1, IDUA, INHBB, IPMK, IQGAP3, ISLR, ITGA3, ITGB3, KCND1, KCNH2,
KHK, KIF21B, KLHL2, KNDC1, KREMEN2, KRT17P1, KRT17P2, LA16C-60H5.7, LAPTM5, LEPR, LPAR5, MAFB, MAP2K6, MAP3K12, MAPK8IP1, MERTK, MFSD2A, MICALL2, MMP9, MROH6, MYRF, NBEAP3, NFATC4, NFE2, NFKBIZ,
NME1-NME2, NODAL, NPTXR, NR4A1, NSFP1, NYNRIN, OPLAH, OTOF, PADI3, PCDH12, PCDHGC3, PDGFB, PGGHG, PLCH2, PLEKHN1, PLXNB3, PPP1R15B, PPP2R2C, PRKCD, PRORP, PTGDS, PTK7, PTP4A3, RAB43P1, RAB8B,
RAC2, RALGDS, RASGEF1A, RASSF2, RASSF4, RFLNB, RGS11, RGS14, RHBDF1, RHOQP1, RIMS3, RNF169, RNF215, ROCK1P1, RP1, RP1-95L4.4, RP11-1035H13.3, RP11-1280N14.3, RP11-295K3.1, RP11-343C2.11, RP11-366M4.11, RP11-432M8.8, RP11-47I22.4, RP11-903H12.5, RP5-878I13.2,
RRAD, RTL5, RUNX1, S1PR5, SACK1D, SAMD11, SDC3, SDHAF1, SEMA6B, SEPTIN5, SIRPA, SLC22A2, SLC25A37, SLC5A3, SLC7A8, SLFN5, SMIM14, SNX32, SP6, SPARC, SPRY3, STARD5, STAT5A, TAF7, THPO,
TMCC1, TMEM121, TMEM37, TMEM63C, TMEM86A, TMEM92, TMX1, TMX2-CTNND1, TPST1, TRPA1, UCN2, UGT1A7, UNC13A, USP27X, VTN, VWF, XXBAC-BPG181B23.6, YTHDC1, ZFP36, ZMIZ1, ZNF217, ZNF625-ZNF20, ZNF792, ZNF8-ERVK3-1, ZXDB

Set: Ythdc1 Srsf1 Srsf7 Srsf9 GSE71095 1
Study: GSE71095
